Organism: Homo sapiens
Source: Enrichr library LINCS L1000 Chem Pert
Set type: genes differentially expressed after treatment with a drug or compound
Resource: https://clue.io/

Up-regulated or higher (62):
- ABI2 (abl interactor 2)
- ADRA1A (adrenoceptor alpha 1A)
- ASAP2 (ArfGAP with SH3 domain, ankyrin repeat and PH domain 2)
- ATP6V0A1 (ATPase H+ transporting V0 subunit a1)
- CEP97 (centrosomal protein 97)
- CLCNKB (chloride voltage-gated channel Kb)
- CYCS (cytochrome c, somatic)
- EHD2 (EH domain containing 2)
- EPS15 (epidermal growth factor receptor pathway substrate 15)
- GTPBP8 (GTP binding protein 8)
- HNRNPH2 (heterogeneous nuclear ribonucleoprotein H2)
- HSPA1L (heat shock protein family A (Hsp70) member 1 like)
- HTR5A (5-hydroxytryptamine receptor 5A)
- HUNK (hormonally up-regulated Neu-associated kinase)
- IDH3A (isocitrate dehydrogenase (NAD(+)) 3 catalytic subunit alpha)
- IFNGR1 (interferon gamma receptor 1)
- IGFALS (insulin like growth factor binding protein acid labile subunit)
- IGHM (immunoglobulin heavy constant mu)
- INTS9 (integrator complex subunit 9)
- IRS4 (insulin receptor substrate 4)
- ITGB3 (integrin subunit beta 3)
- ITIH3 (inter-alpha-trypsin inhibitor heavy chain 3)
- ITPK1 (inositol-tetrakisphosphate 1-kinase)
- KDM4A (lysine demethylase 4A)
- KDM5B (lysine demethylase 5B)
- KIF22 (kinesin family member 22)
- KRT31 (keratin 31)
- LAMP2 (lysosome associated membrane protein 2)
- LETM1 (leucine zipper and EF-hand containing transmembrane protein 1)
- LGALS8 (galectin 8)
- NPAS2 (neuronal PAS domain protein 2)
- NPBWR2 (neuropeptides B and W receptor 2)
- NPHS1 (NPHS1 adhesion molecule, nephrin)
- NPR2 (natriuretic peptide receptor 2)
- NPRL3 (NPR3 like, GATOR1 complex subunit)
- NR2F6 (nuclear receptor subfamily 2 group F member 6)
- NRXN2 (neurexin 2)
- OLFML2B (olfactomedin like 2B)
- ORC1 (origin recognition complex subunit 1)
- P2RY2 (purinergic receptor P2Y2)
- PAH (phenylalanine hydroxylase)
- PARD3 (par-3 family cell polarity regulator)
- PATJ (PATJ crumbs cell polarity complex component)
- PLCE1 (phospholipase C epsilon 1)
- PMP22 (peripheral myelin protein 22)
- PPFIBP2 (PPFIB scaffold protein 2)
- PPIA (peptidylprolyl isomerase A)
- PRPF18 (pre-mRNA processing factor 18)
- PRPF4 (pre-mRNA splicing tri-snRNP complex factor PRPF4)
- QKI (QKI, KH domain containing RNA binding)
- RBCK1 (RANBP2-type and C3HC4-type zinc finger containing 1)
- RETSAT (retinol saturase)
- RRP1B (ribosomal RNA processing 1B)
- SNHG20 (small nucleolar RNA host gene 20)
- SYNRG (synergin gamma)
- TALDO1 (transaldolase 1)
- TANC2 (tetratricopeptide repeat, ankyrin repeat and coiled-coil containing 2)
- TLK1 (tousled like kinase 1)
- USP7 (ubiquitin specific peptidase 7)
- XPNPEP2 (X-prolyl aminopeptidase 2)
- ZNF783 (zinc finger protein 783)
- ZNHIT2 (zinc finger HIT-type containing 2)

Down-regulated or lower (63):
ASPN, APRT, SIKE1, AP3S2, YJU2, CYFIP2, AQP1, RETREG2, ASAP3, DIAPH1, ANXA11, MYBL2, CCDC33, SBSPON, CIB2, ABCG4, CERS4, EEF1D, EIF1B, BNC1, B4GALT1, CREBBP, CELSR3, DYNC2LI1, ARPP19,
CCL18, RAB27A, PLXNA1, MISP, IL1R1, ADPRH, BCAT2, CRB1, CD7, CACNB1, DKFZP547G183, CLNS1A, BLNK, ABHD2, PODNL1, GDI2, ASPH, LONRF3, CALM1, ATXN7L1, BMP1, BLK, AGAP2, HESX1, ERBB3,
CHI3L1, AKR1C1, ACADL, ADM, WDR26, HPCAL4, ADCK2, CCDC40, DDR2, ADGRB3, BLOC1S1, CEACAM5, NCK2

Gene set: CPC006 SW948 6H-BRD-K86682249-10.0
